Organism: Homo sapiens
Source: Enrichr library Drug Perturbations from GEO
Set type: genes differentially expressed after treatment with a drug or compound
Resource: http://www.ncbi.nlm.nih.gov/geo/

Up-regulated or higher (325):
G6PD CA12 SQLE PTGES3 TST SLIRP GINS1 CKS1B TRMT5 CLTC SEC61B TPX2 NPY1R PKM KIF20A HSPE1 FDPS SLC19A2 PSMB2 GAPDH SEC31B RPS3 RAB5IF CDK4 FEN1
AURKA H3-3B RRM1 ARL6IP1 RFC4 SLC7A5 NUSAP1 SLC38A2 HSPH1 FDFT1 CYC1 ATP5MF AHSA1 RBBP7 MAGED1 LSM4 MEST ACLY PRMT1 AMZ2 MGP SIAH2 NPC2 HPRT1 TUBB6
PSMA7 IER3 TMEM97 NME1 MTHFD1 IGFBP4 CENPU PSMB5 SNRPD2 RPA3 MAD2L1 C19orf53 CMC2 UQCRFS1 COX6A1 SNRPA1 DYNLT3 CSE1L SRSF3 RHOBTB3 H2AZ2 POLE3 RHOD TUBB RAD51C
PRPF19 DDX39A UQCRC1 PCLAF HNRNPR SRSF2 ATP5MC3 POLR1D FABP5 CHCHD2 CCT5 FBL PDZK1 HNRNPAB MRPL3 CCNB2 NOP10 BEX3 ACOT13 PPIA FADS1 UBE2E1 AP1S1 CNOT7 GMNN
HSPB1 HSP90AA1 VAT1 CCT7 IDH1 DDX5 ATP1B3 PAICS PGAM1 SNRPG ASS1 YWHAQ MSMO1 GET1 DNMT1 NOL11 CALM2 HSPD1 GARS1 PRR13 TIMP1 CBX3 ANXA2 YWHAE LSM3
NDUFB4 CTSD DBI DHCR7 SFN INSIG1 CCT4 ELOVL2 HMGB2 TPM1 TMEM164 SNRPD1 FKBP3 COX8A CDK1 KYNU DYNLL1 NUCKS1 SAE1 UBA1 IRAK1 MORF4L2 GTF3A ID3 HSPA8
HMGN2 PTMA TUBG1 RPS26 RPL36AL TPBG SCD PFKP RPL36A PRR11 TRMT112 JPT1 TUBA1A CYCS UNG PHB1 XPOT SH3BP5 DNAJA1 AP3S1 UQCRQ NRAS FKBP4 DRG1 HMGB1
FTL ARPC1B MCM3 CYP51A1 XBP1 MELK LRRC59 NDUFS5 QPRT HNRNPA2B1 ELOVL5 LSS REXO2 CCND1 PNP CDC20 TFRC TAGLN2 RPS23 SNRPC GREB1 RAB31 ILF2 PSMD14 TARS1
PRSS23 VKORC1 CTCFL HLA-A RTN4 IRS1 SUPT16H H1-10 BZW2 CCT2 USP1 SNRPE AGR2 NDUFS3 ASF1B SLC26A2 LGALS1 AIMP2 OLFM1 TUBB3 SNRPB TOP2A PLS3 TMSB10 PSMD12
MCM2 MYL6 ELOVL6 SEPTIN9 TRA2B PRDX1 ANP32B LDHA DEK CCN5 SETP4 RPN2 FHL2 ANP32E S100A10 UBC BASP1 GLO1 CDCA8 RANBP1 TFF1 TMEM147 ANP32A ACTB RNASEH2A
MCM7 PSMB1 HINT1 NELFCD PTP4A1 RRM2 MAPK6 CEBPB IGSF1 RACGAP1 ATP5F1B CCNB1 HSPB8 PFN2 CKS2 EIF4H TOMM6 H2AX HMGCR SNRPF TUBB4B NRIP1 H2AZ1 COX6C RFC3
PRC1 ACAT2 SEM1 CELSR2 RBBP8 TPD52L1 PRDX4 CAP2 TUBA1B IDI1 PSMC1 MIF B2M GINS2 XRCC5 DEPTOR TYMS KPNA2 PSMC2 HMGB3 RUVBL1 ECHS1 RPS27 GLA PPIF
NHERF1 TMED10 YBX1 CORO1C ZWINT MZT2A PSMG1 IARS1 UXT RAN SOD1 UBE2C MYBL2 TUBA1C CAV1 ADRM1 CARHSP1 MCM6 CFL1 UBE2S ANXA1 PTTG1 MTHFD2 MRPL49 FTH1P5

Down-regulated or lower (275):
ABCC5, ABHD11, ACKR3, ACSL3, ADNP, AHCY, AMIGO2, APOD, APPBP2, ATP1B1, ATP5F1C, ATP5F1E, ATP5MC2, ATP6AP1, ATP6V0E1, ATP6V1G1, ATP9A, BAG3, BAMBI, BCAS3, BTF3, BTG1, CAMK2N1, CAPNS1, CAPRIN1,
CCDC47, CCNI, CD24, CD47, CD9, CDC50A, CDH1, CDIPT, CDK5RAP3, CDKN1A, CEP15, CERS2, CHMP3, CIRBP, CLDN3, CLU, CORO1B, COX7A2, COX7A2L, COX7C, COXFA4, CRIP2, CSDE1, CSTA, CTSH,
CUTA, CYB5R1, CYBA, CYP1A1, DAZAP2, DCPH1, DKK1, DSTN, EEF1A2, EEF1D, EEF2, EFEMP1, EIF3A, EIF3CL, EIF3E, EIF3G, EIF3H, EIF3L, EIF4A2, EIF4B, ENO1, EPCAM, ERP29, ETFA, EVL,
FAU, FBP1, FIS1, GABARAP, GATA3, GID8, GNB2, GPER1, GRINA, GRN, GSTM3, GYG1, H2AC19, H2AC25, H2AC6, H2BC12, HDGFL3, HEBP1, HIGD2A, HILPDA, HNRNPA1, HNRNPA1P10, HSPA1A, ID2, IER2,
IFT122, IMPDH2, ITM2B, JUNB, JUP, KCNJ8, KDM5B, KRT8, LDOC1, LETMD1, LGALS3, LRP10, LRPPRC, LXN, MAPK3, MARCKSL1, MB, MCCC2, MEAF6, MFSD1, MLPH, MMADHC, MOAP1, MYC, MYL12B,
MYO1B, MYO6, NACA, NCOA3, NCOA4, NDUFA1, NDUFB5, NFKBIA, NONO, NOP53, NPDC1, NQO1, NR2F2, NRCAM, NSA2, P4HB, PABPC1, PABPC3, PABPC4, PAPSS1, PCBP2, PCMTD2, PFDN5, PIEZO1, PIGP,
PIK3R3, PLEKHF2, PLK2, PLSCR3, PMPCB, PNN, PPT1, PRR5-ARHGAP8, PRSS8, PSMB4, PSMC5, PSMG2, QARS, R3HDM2, RAB25, RACK1, RBL2, REEP5, RHBDF1, RHOB, RHOC, RLIM, RPL10A, RPL11, RPL12,
RPL13A, RPL14, RPL15, RPL17, RPL18, RPL18AP3, RPL22, RPL23, RPL23A, RPL24, RPL26, RPL27, RPL27A, RPL28, RPL3, RPL30, RPL32, RPL34, RPL39, RPL41, RPL5, RPL7, RPL9, RPLP0, RPLP1,
RPS11, RPS12, RPS13, RPS14P3, RPS15A, RPS16, RPS17, RPS18, RPS19, RPS20, RPS25, RPS27A, RPS27L, RPS28, RPS3A, RPS4X, RPS5, RPS6, RPS7, RPS8, RPS9, RSL24D1, RXRA, SARS1, SAT1,
SDC4, SEC11A, SELENBP1, SEMA4C, SGCG, SH3YL1, SLC24A3, SLC25A6, SLC35A1, SLC38A1, SLC39A6, SMYD2, SNHG32, SPANXB1, SPANXC, SPATA20, SPDEF, STC2, SYNGR2, TACSTD2, TBC1D9, TCEAL1, TM7SF2, TM9SF2, TMBIM4,
TMEM59, TOB1, TOM1L1, TOMM20, TPM4, TPT1, TRIM37, TSC22D1, TSC22D3, TSPAN13, TSPAN31, TTC3, TUFT1, TXNIP, TXNL1, UBP1, UCP2, UGT1A10, UGT1A4, VPS28, VPS51, XPO1, YPEL5, ZMIZ1, ZNF217

Gene list: estradiol 5757 human GSE4668 sample 3062
Study: GSE4668
